# MGS1269 Murine heart age4wk v age1wk GSE38754

Organism: Mus musculus
Source: Enrichr library SysMyo Muscle Gene Sets
Set type: genes differentially expressed in disease samples or models against controls
Resource: http://sys-myo.rhcloud.com/

Up-regulated or higher (163):
2310002L09Rik, 2310061I04Rik, Acadsb, Acss1, Adamtsl4, Adap2, Adh1, Adhfe1, Agtpbp1, Aldh6a1, Ampd3, Ank, Aox1, Ap4s1, Arhgap20, Art1, Asb11, Asb14, Asb15, Asb5, Atp1a2, AW112010, Bckdhb, C1qa, C1qb,
C1qc, Cacna2d1, Cbr2, Ccl6, Ccl9, Ccng1, Cd163, Cd74, Cebpb, Ces1d, Chac1, Chpt1, Clip4, Cmya5, Col8a1, Coro6, Cp, Creg1, Csdc2, Csf1r, Cyb561, Cybb, Cytl1, Dbp, Dbt,
Dgat2, Dglucy, Dipk1b, Drc8, Dtna, Endog, Ephx1, Erap1, F13a1, Fbxo31, Fcgr2b, Fgf1, Fitm2, Golga4, Gpc1, Gpcpd1, Gpt2, Gsn, Gstk1, Gstm1, Gstt1, H2-Ab1, Hk2, Hrc, Hspb8,
Hsph1, Immp2l, Intu, Ivd, Kcnd2, Klf15, Klf9, Klhdc1, Krt222, Limch1, Lmod2, Lpin1, Lpl, Lrg1, Lrrc2, Lrtm1, Ly6a, Lynx1, Lypd8l, Lyz2, Macrod1, Maob, Mapt, Mccc2, Mid1ip1,
Mlxipl, Mmut, Mndal, Mrc1, Ms4a4d, Ms4a6b, Mylk4, Myot, Nampt, Ndrg2, Noct, Nr1d2, Osgepl1, Oxct1, Parp3, Pcca, Pcx, Per1, Perm1, Pf4, Pik3r1, Pkia, Plaat1, Plet1os, Pptc7,
Prodh, Psme4, Pxmp2, Rilpl1, RP23-370A2.7, Rpl3l, Rxrg, Sesn1, Sh3rf2, Shld1, Slc25a26, Slc25a33, Slc25a34, Slc2a4, Slc4a3, Slco3a1, Xdh, Sult1a1, Sycp3, Tacc2, Tango2, Tcaim, Tcap, Tef, Thrsp,
Timp4, Tmem65, Tmtc1, Trabd2b, Trim54, Ttll1, Tuba8, Usp2, Wfdc17, Wfs1, Wnk2, Zbtb16, Zfp106

Study: GSE38754
